CPC019 PC3 24H-BRD-K31706415-10.0
Homo sapiens, Enrichr library LINCS L1000 Chem Pert

Set type: genes differentially expressed after treatment with a drug or compound
Resource: https://clue.io/

Up-regulated or higher (28):
- ABCA6 (ATP binding cassette subfamily A member 6)
- ADH5 (alcohol dehydrogenase 5 (class III), chi polypeptide)
- ANP32A (acidic nuclear phosphoprotein 32 family member A)
- ASCL3 (achaete-scute family bHLH transcription factor 3)
- ASRGL1 (asparaginase and isoaspartyl peptidase 1)
- BIRC3 (baculoviral IAP repeat containing 3)
- C5 (complement C5)
- CASP6 (caspase 6)
- CCND1 (cyclin D1)
- CDHR1 (cadherin related family member 1)
- CYP2W1 (cytochrome P450 family 2 subfamily W member 1)
- DBH (dopamine beta-hydroxylase)
- DOCK6 (dedicator of cytokinesis 6)
- EPOR (erythropoietin receptor)
- ERLIN1 (ER lipid raft associated 1)
- GRB10 (growth factor receptor bound protein 10)
- GRM5 (glutamate metabotropic receptor 5)
- JPT2 (Jupiter microtubule associated homolog 2)
- JUN (Jun proto-oncogene, AP-1 transcription factor subunit)
- NPAS2 (neuronal PAS domain protein 2)
- NPR2 (natriuretic peptide receptor 2)
- POLE2 (DNA polymerase epsilon 2, accessory subunit)
- RBM15B (RNA binding motif protein 15B)
- RRP8 (ribosomal RNA processing 8)
- RSU1 (Ras suppressor protein 1)
- SMC1A (structural maintenance of chromosomes 1A)
- SNCA (synuclein alpha)
- UBQLN2 (ubiquilin 2)

Down-regulated or lower (41):
ACTB, ACTR5, ADAM3A, ADAM5, ADRB2, ALAD, AMD1, AMH, APC2, ARL1, ASB8, ATP6V1D, ATP8B4, BCL6, CES3, CHMP6, CLSTN1, CNOT4, CRB1, CRYBB1, DEGS1, DUSP3, EED, EIF4EBP1, EML3,
FOLH1, GABRG2, GUCY1A2, KIFBP, LAGE3, MACF1, MYL9, PAFAH1B3, PRKACA, PRR15L, SH3BP5, STAT5B, TIMM17B, ZNF83, ZNF862, ZNF91
